Gene set: GSE132369,GSE132371 2 V 0 CCCP HUMAN
Species: Homo sapiens
Database: Enrichr library RummaGEO DrugPerturbations 2025
Study: GSE132369, GSE132371
Set type: genes differentially expressed after treatment with a drug or compound
Resource: https://rummageo.com/

Up-regulated or higher (1637):
AADAT, AAGAB, AARS1, AASDHPPT, AASS, ABCE1, ABHD4, ABHD5, ABI2, ACADSB, ACAP2, ACBD6, ACOT13, ACSL3, ACTR10, ACVR1, ADAMTS5, ADAT1, ADCY7, ADCY8, ADGRA2, ADH5, ADM2, ADO, AFF3,
AFF4, AFTPH, AGBL5, AGFG1, AGK, AGPS, AHI1, AHR, AIDA, AIFM2, AIG1, AIMP1, AIRIM, AJUBA, AK3, AKNA, AKT3, AKTIP, ALCAM, ALDH1A3, ALDH1L2, ALDH2, ALDH3B1, ALDH6A1, ALKBH3,
ALKBH8, ALPK1, ALPK2, AMIGO2, AMMECR1, AMT, AMZ2, ANKRD13C, ANKRD22, ANKRD26, ANKRD28, ANKRD40, AP1AR, AP4E1, API5, APOOL, APPBP2, APPL2, APTX, ARHGAP12, ARHGAP23, ARHGAP28, ARHGAP42, ARHGAP5, ARHGAP9,
ARHGEF2, ARIH1, ARIH2, ARK2N, ARL13B, ARL3, ARL4D, ARL5B, ARL8B, ARMC9, ARPC5, ARPIN-AP3S2, ARPP19, ARRDC1, ASAH2B, ASAP1, ASB1, ASDURF, ASF1A, ASNS, ATAD1, ATF3, ATF4, ATF6, ATG16L1,
ATG4C, ATN1, ATOH8, ATP10D, ATP6V0A2, ATP6V1C1, ATP6V1G1, ATP7A, ATPAF1, ATXN1, ATXN10, ATXN1L, ATXN2L, ATXN7, ATXN7L3B, AVL9, AVPI1, AZIN1, B3GALT9, BAG2, BAG5, BAZ1B, BBIP1, BBS5, BBS7,
BBX, BCDIN3D, BCL2, BCLAF1, BCLAF3, BCS1L, BDNF, BEX2, BGN, BLOC1S2, BLOC1S5, BLOC1S6, BLTP3A, BNC1, BNIP2, BORCS5, BROX, BRPF3, BTBD1, BTBD3, BTBD8, BTF3L4, BTG2, BTN3A3, BTRC,
C10orf88, C11orf58, C12orf57, C1orf198, C1QTNF5, C22orf23, C2orf42, C5orf22, C5orf24, C6orf120, C8orf88, C9orf78, CAAP1, CACUL1, CACYBP, CALM1, CALM2, CAMK2D, CAMSAP2, CAPN7, CARD16, CARS1, CARS2, CASKIN2, CASP1,
CASP4, CBFB, CBX4, CBX6, CBX7, CBX8, CC2D2A, CCAR1, CCDC106, CCDC14, CCDC171, CCDC59, CCDC68, CCDC90B, CCNI, CCP110, CCPG1, CCSER2, CCT6A, CCZ1B, CD55, CDC40, CDC42EP1, CDC42SE2, CDC73,
CDH2, CDK13, CDK15, CDK4, CDKN1B, CDV3, CDYL, CEACAM19, CEBPG, CEBPZ, CEBPZOS, CEP120, CEP164, CEP20, CEP290, CEP57, CEP63, CERK, CFAP73, CFAP97, CGGBP1, CHCHD3, CHLSN, CHML, CHMP2B,
CHPT1, CHRM2, CHST3, CHUK, CHURC1, CIAO1, CIBAR1, CILK1, CITED2, CIZ1, CLASP1, CLASP2, CLCN3, CLCN4, CLIC4, CLIP1, CLIP4, CLN5, CLN8, CMBL, CMKLR2, CMSS1, CMTM6, CMTR2, CNBP,
CNEP1R1, CNIH1, CNIH4, CNN3, CNOT10, CNOT7, CNOT9, CNST, CNTLN, COA8, COG5, COG8, COL15A1, COLGALT2, COMMD2, COMMD3-BMI1, COPS2, COQ2, COX15, COX18, COX19, COX7A2L, COXFA4, CPE, CPSF2,
CPSF6, CPZ, CREB1, CREBRF, CREG1, CRK, CROT, CSDE1, CSNK1A1, CSNK1G3, CSNK2A2, CSRNP2, CTBP2, CTCF, CTDSPL, CTIF, CTNNA1, CTTNBP2, CUEDC1, CUL1, CUL3, CUL4A, CUL4B, CUL5, CWC22,
CYB5R5, CYBRD1, CYFIP2, CYREN, DAB2, DAND5, DCAF10, DCAF11, DCAF13, DCAF16, DCAF17, DCAKD, DCLK2, DCLRE1A, DCP1B, DCTN4, DCUN1D1, DCUN1D4, DDHD1, DDIT3, DDIT4, DDR2, DDX10, DDX3X, DDX46,
DDX56, DEK, DENND5B, DENR, DEPP1, DESI2, DFFA, DGKI, DHFR2, DHX33, DHX36, DIRAS1, DIS3, DIS3L, DISP1, DLC1, DLG1, DNAI4, DNAJA3, DNAJB14, DNAJB4, DNAJC1, DNAJC15, DNAJC19, DNAJC24,
DOCK9, DPEP3, DPF2, DPH3, DPH5, DPH6, DPP8, DPY19L4, DR1, DSEL, DSTN, DTD2, DTNA, DTWD2, DUSP12, DVL1, DVL2, DYNLL2, DYRK1A, DYRK3, DYSF, DZIP3, EAF1, EBAG9, ECH1,
ECHDC1, ECI1, EDEM1, EDIL3, EDNRA, EEF1AKMT2, EEF1E1, EFEMP1, EFNB2, EFR3A, EHBP1, EHD3, EIF1, EIF1AX, EIF1B, EIF2A, EIF2S1, EIF2S2, EIF2S3, EIF3E, EIF3J, EIF3M, EIF4G2, EIF5A2, ELAC1,
ELF4, ELMOD2, ELOVL2, ELOVL5, ELP4, ENAH, ENOX2, ENTPD4, EPAS1, EPB41, EPB41L5, EPHA4, EPHX1, EPRS1, EPS8, ERBIN, ERCC4, ERCC8, ERVK3-1, ESYT2, ETF1, ETNK1, EXOC4, EXOC6B, EXOG,
EYA4, F2RL2, FAM133B, FAM135A, FAM13B, FAM168B, FAM204A, FAM20B, FAM217B, FAM91A1, FAN1, FARSB, FASTKD2, FBH1, FBLN5, FBXL17, FBXL4, FBXL5, FBXO10, FBXO22, FBXO25, FBXO42, FBXO8, FBXW11, FBXW4,
FCF1, FDX1, FECH, FERMT2, FGF13, FHIP2A, FKTN, FLOT1, FLRT2, FLYWCH1, FLYWCH2, FMN2, FMR1, FNBP1, FNDC3A, FNIP1, FOXC1, FOXF1, FOXN2, FST, FUBP3, FXR1, FYN, FYRD1, FZD6,
G3BP2, GABARAPL1, GADD45A, GALC, GALM, GARS1, GASK1B, GATA2, GATA6, GATAD1, GCC1, GCFC2, GCLM, GFPT1, GFRA1, GHITM, GIN1, GLCCI1, GLRB, GLRX2, GLS2, GLT8D2, GNA13, GNAI1, GNAQ,
GNE, GNG12, GOLGA8R, GOLM1, GOLT1A, GPAM, GPATCH4, GPBP1L1, GPC1, GPC6, GPD1L, GPER1, GPR63, GPRASP1, GPX8, GRB10, GRIA4, GRPEL2, GSAP, GSR, GTF2A2, GTF2H5, GTF2IRD1, GTF2IRD2B, GTPBP6,
GUF1, GXYLT1, GZF1, H1-0, H1-2, H2AC6, H2AZ2, H3-7, HABP4, HACE1, HACL2, HAPSTR1, HAX1, HCFC2, HDAC2, HDAC4, HDAC5, HDDC2, HDGFL3, HDIP1, HEBP1, HEBP2, HERC3, HIF1AN, HINT1,
HINT2, HINT3, HIPK3, HMGB3, HMGN1, HMGN2, HNRNPA0, HNRNPH3, HNRNPK, HNRNPLL, HNRNPU, HNRNPUL2, HPS1, HS6ST1, HSD17B12, HSDL1, HSDL2, HSF1, HSPA13, HSPA4L, HSPA9, HSPD1, HTR2B, HYCC1, HYOU1,
IARS1, IBTK, ICE2, ID1, ID2, ID3, ID4, IDE, IDH1, IDS, IFRD1, IFT52, IFT54, IFT57, IFT74, IFT88, IL1RAP, IL31RA, IMPACT, IMPDH2, INAFM2, INHBE, INKA2, INTS12, INTS15,
INTS7, INTS8, INVS, IPO11, IPO5, IPO8, IQCB1, IQSEC1, IRAK1, IRAK4, IRS1, ISCU, ITPKC, JADE1, JAG1, JDP2, JMY, JOSD1, KANSL1, KARS1, KAT14, KAZN, KBTBD6, KCMF1, KCNH1,
KCNMA1, KCNT2, KCTD15, KCTD16, KCTD18, KEAP1, KIAA0232, KIAA0930, KIAA1143, KIF13A, KIF20B, KIF2A, KIF5B, KITLG, KIZ, KLC3, KLF12, KLF3, KLHDC7B, KLHL12, KLHL2, KLHL20, KLHL27, KLHL36, KLHL42,
KLHL5, KLHL8, KMT5A, KRCC1, KRR1, KSR1, L3MBTL3, LACC1, LACTB2, LAMP3, LANCL1, LARP1B, LARP6, LARS1, LATS1, LBR, LCA5, LDAF1, LDB2, LDHB, LEPROT, LEPROTL1, LHFPL2, LHFPL6, LIMS1,
LIN7A, LMO4, LMO7, LOC102724428, LOC102724560, LONP1, LONRF1, LPAR1, LPGAT1, LRATD2, LRCH3, LRIF1, LRP12, LRPPRC, LRRC1, LRRC47, LRRC49, LRRC58, LRRCC1, LRRFIP2, LSM3, LSM5, LSM8, LTAP1, LTBP4,
LTV1, LURAP1L, LY96, LYPD1, LYPLAL1, LYRM2, LYRM7, LZTS2, LZTS3, MAFG, MAGI2, MAMDC2, MAP2K5, MAP3K2, MAP3K4, MAP4K3, MAP7D3, MAP9, MAPK1, MAPK1IP1L, MAPK6, MAPK9, MAPKAPK5, MARCHF7, MARS1,
MAT2B, MATR3, MAZ, MBD1, MBLAC2, MBNL1, MBNL2, MCAM, MDFIC, MDM2, MED17, MED20, MED29, MED4, MEF2A, MEGF9, METAP1D, METAP2, METRNL, METTL14, METTL15, METTL25B, METTL4, METTL6, METTL8,
MEX3C, MFAP4, MFF, MFHAS1, MFN2, MGRN1, MGST1, MIA3, MICALL1, MICOS10, MID1IP1, MIDN, MIER1, MIMS2, MIOS, MITF, MIURF, MKKS, MKNK2, MKRN2, MLH1, MLLT1, MLLT3, MMAB, MMGT1,
MMP1, MMUT, MOAP1, MOB1A, MOCOS, MON1B, MORF4L2, MORN4, MOSPD1, MOSPD2, MPC1, MPP3, MPZ, MRFAP1, MRFAP1L1, MRPL19, MRPL3, MRPL38, MRPL42, MRPL44, MRPL49, MRPS10, MRPS16, MRPS35, MSANTD4,
MTCL1, MTERF2, MTHFD2, MTMR2, MTMR6, MTNAP1, MTO1, MTPN, MTRF1L, MTSS2, MTURN, MTX2, MTX3, MXD1, MYNN, NAA30, NAA50, NABP2, NAE1, NALF1, NANS, NAP1L1, NARS1, NBR1, NCK2,
NCKAP1, NCOA5, NCOA7, NDFIP2, NDUFA5, NDUFAF4, NDUFB5, NECAP1, NECTIN3, NEK7, NEK9, NEMF, NFE2L2, NFX1, NFYB, NGRN, NHLRC1, NHLRC2, NIBAN1, NICN1, NKAP, NLK, NNMT, NOLC1, NPC1,
NPM1, NPR2, NPRL3, NQO1, NQO2, NR1D2, NR3C1, NSMAF, NSUN4, NT5C2, NTMT1, NTPCR, NUB1, NUCKS1, NUDCD2, NUDT16, NUDT4, NUDT9, NUMA1, NUP133, NUP58, NUP88, NXN, NXPE3, OCRL,
ODR4, OGA, OLR1, OPN3, ORC3, OSBPL6, OSBPL9, OSER1, OSGIN1, PABIR2, PABPC4, PACC1, PAFAH1B1, PAFAH2, PAIP1, PALLD, PALS1, PANK3, PAPOLA, PAPSS2, PARG, PARN, PARP2, PARP6, PATL1,
PATZ1, PAWR, PBRM1, PCBD2, PCBP2, PCDHB11, PCDHB16, PCDHGA10, PCDHGA7, PCGF5, PCID2, PCK2, PCM1, PCMTD1, PCNA, PCNP, PCNX2, PCYT2, PDE12, PDE1C, PDE4A, PDE5A, PDGFRB, PDS5A, PDZD8,
PEA15, PECR, PELI2, PELO, PER3, PFKFB2, PFN2, PGGT1B, PGRMC2, PHACTR4, PHAX, PHC1, PHF1, PHF10, PHF2, PHF20L1, PHF8, PHGDH, PHLDA3, PHTF2, PIGK, PIGY, PIK3CA, PIP4P2, PITHD1,
PITPNA, PITPNM2, PKN2, PKP4, PLA2G12A, PLAGL2, PLCB1, PLCB4, PLEKHA1, PLEKHA2, PLEKHA3, PLEKHB2, PLEKHH2, PLEKHM3, PLPBP, PLPP3, PLRG1, PM20D2, PMS1, PMS2, PNO1, PNPLA4, POGK, POGLUT3, POGZ,
POLDIP2, POLR1F, POLR2D, POLR2G, POLR2K, POLR2M, POLR3B, POLR3E, POMGNT2, POT1, PPARD, PPIG, PPIL4, PPIP5K2, PPM1A, PPM1B, PPM1D, PPME1, PPP1CB, PPP1CC, PPP1R15A, PPP1R2, PPP1R26, PPP1R3F, PPP2R3C,
PPP2R5C, PPP3CB, PPP4R3A, PPP4R3B, PPTC7, PRDM4, PRDM5, PRDX5, PRELID3B, PREPL, PRIMPOL, PRKAB1, PRKAB2, PRKACB, PRKAR2B, PRKCE, PRKD2, PRMT3, PRNP, PROSER1, PRPF19, PRPH2, PRPSAP2, PRRG1, PRX,
PSAT1, PSIP1, PSMA4, PSMD10, PSPH, PTAR1, PTEN, PTGES3, PTGR1, PTP4A2, PTPDC1, PTPRG, PTPRK, PTPRM, PTPRN, PTS, PUM2, PXDC1, PXK, PYCR2, PYGO1, PYROXD1, PYURF, QKI, QRICH2,
QRSL1, R3HDM2, RAB11FIP2, RAB12, RAB14, RAB22A, RAB23, RAB29, RAB2B, RAB32, RAB33A, RAB3GAP2, RAB4A, RAB5A, RAD17, RAD23A, RAD50, RANBP17, RANBP9, RAP1B, RAP1GDS1, RAP2C, RAPGEF1, RAPGEF2, RAPH1,
RASGRF2, RAVER2, RB1CC1, RBBP7, RBBP8, RBCK1, RBM15B, RBM18, RBM23, RBM24, RBM26, RBM43, RBM7, RBMS1, RBMXL1, RBSN, RC3H2, RCBTB1, RCC1, RCOR3, RDH10, RDX, REPIN1, REPS1, REXO2,
RFK, RFLNB, RGPD1, RHBDD1, RHEB, RHOBTB1, RHOBTB2, RHOBTB3, RHOT1, RIMOC1, RLIG1, RLIM, RMI1, RMND1, RMND5A, RNASEH1, RNASEH2B, RND3, RNF103-CHMP3, RNF11, RNF139, RNF14, RNF141, RNF146, RNF166,
RNF187, RNF20, RNF216, RNF217, RNF220, RNF41, RNF6, RNGTT, RO60, ROCK2, RP9, RPE, RPF1, RPF2, RPL22, RPL4, RPRD1A, RPS12, RPS3A, RPS6, RPS6KA2, RPS6KA3, RPS6KA6, RRAD, RRAGB,
RRAGC, RRM2B, RRN3, RRP15, RRP1B, RRP9, RSL1D1, RSPRY1, RTL6, RTL9, RTN4, RUNX1T1, RWDD2B, RWDD4, RXYLT1, RYBP, S100PBP, SALL1, SAMD5, SAP30L, SAR1B, SARS1, SART3, SAV1, SBF1,
SC5D, SCO1, SCOC, SCRIB, SCRN3, SCYL2, SDC2, SDE2, SDHD, SEC22C, SEC62, SEC63, SECISBP2, SEH1L, SEL1L, SEL1L3, SEMA3B, SENP1, SENP3, SENP5, SENP6, SEPSECS, SERINC1, SERP1, SERPINB8,
SESN2, SET, SETD7, SETDB2, SF3B3, SFTPA2, SGCG, SGK3, SGPL1, SGTB, SH2D4A, SH3BGRL2, SH3BP4, SH3KBP1, SH3RF1, SHISAL1, SHMT2, SHOC2, SIAH1, SIK3, SIPA1L2, SIRT1, SKA2, SKAP2, SKI,
SKIL, SLAIN2, SLC12A6, SLC12A8, SLC16A1, SLC16A14, SLC1A4, SLC1A5, SLC23A1, SLC25A15, SLC25A21, SLC25A24, SLC25A36, SLC25A37, SLC25A38, SLC25A46, SLC26A2, SLC29A4, SLC30A1, SLC31A1, SLC33A1, SLC35B4, SLC35F6, SLC38A1, SLC38A2,
SLC38A4, SLC3A2, SLC40A1, SLC41A1, SLC48A1, SLC6A9, SLC7A1, SLC7A11, SLC7A5, SLC9B2, SLF2, SLFN5, SLITRK6, SLTM, SMAD1, SMAD2, SMAD4, SMAD5, SMAD6, SMAD7, SMAD9, SMARCA2, SMARCA5, SMARCAD1, SMARCE1,
SMC6, SMCHD1, SMG7, SMIM13, SMIM14, SMIM15, SMIM19, SMIM20, SNAP23, SNAPC1, SNAPC5, SND1, SNRK, SNRNP40, SNRPN, SNTB1, SNX19, SNX2, SOCS2, SOCS4, SOCS6, SOS1, SOX12, SPART, SPATA18,
SPATA7, SPHK2, SPIN3, SPIRE1, SPNS1, SPOPL, SPRING1, SPSB1, SPTLC1, SPTSSA, SQSTM1, SREK1, SRFBP1, SRP72, SRP9, SRXN1, SSX2IP, STAM2, STIM1, STIM2, STK24, STK32B, STK38, STMP1, STOM,
STRN, STX6, STXBP4, STXBP5, STYX, SULF1, SUPT16H, SUPV3L1, SV2A, SYBU, SYMPK, SYNC, SYNE3, SYNJ2BP, SYNM, SYT15B, TAB2, TADA3, TAF3, TAF6, TALDO1, TAOK3, TARS1, TATDN3, TAX1BP1,
TBC1D14, TBC1D19, TBC1D5, TBCK, TBL1XR1, TCAIM, TCEA1, TCEA2, TCEAL9, TCF12, TCF21, TDP2, TEAD1, TENT2, TENT5C, TERF1, TES, TFPI, TGFB2, TGFBR1, TGFBRAP1, THAP12, THAP5, THUMPD3, THYN1,
TIGAR, TIGD2, TIGD5, TIGD6, TIMM10B, TIMM44, TIRAP, TK2, TKT, TLCD2, TLK1, TM6SF1, TMBIM6, TMEM106B, TMEM140, TMEM167A, TMEM167B, TMEM17, TMEM184C, TMEM192, TMEM200C, TMEM230, TMEM242, TMEM267, TMEM268,
TMEM33, TMEM38B, TMEM41B, TMEM47, TMEM52B, TMEM8B, TMLHE, TMTC1, TMX4, TNFRSF10B, TNFRSF10D, TNFSF4, TNKS2, TNPO1, TNPO3, TNRC6C, TOGARAM1, TOMM20, TOPORS, TOR1AIP1, TP53, TP53BP2, TP53INP1, TPT1, TRABD2A,
TRAM1, TRAPPC6B, TRIAP1, TRIB3, TRIM16, TRIM2, TRIM24, TRIM35, TRIM4, TRIM44, TRIM68, TRIQK, TRMT61B, TRPM7, TRUB1, TSC22D1, TSC22D2, TSC22D3, TSEN15, TSEN2, TSLIG3B, TSLP, TSNAX, TSPYL5, TTC17,
TTC21B, TTC5, TUB, TUBE1, TUFT1, TUT4, TWF1, TWSG1, TXLNG, TXN2, TXNDC12, TXNL1, TXNRD1, TYSND1, TYW2, TYW3, UBA2, UBE2A, UBE2D3, UBE2D4, UBE2E3, UBE2V2, UBE3A, UBE3D, UBL4A,
UBLCP1, UBTF, UBXN2A, UBXN2B, UBXN4, UCK1, UHMK1, ULBP1, ULK2, UNC5B, UPF3A, UPF3B, USP1, USP11, USP13, USP19, USP22, USP36, USP44, USP46, USP8, UTP15, VAMP3, VAMP7, VAPA,
VAPB, VBP1, VCF1, VEZF1, VGLL3, VGLL4, VLDLR, VMA21, VMA22, VPS11, VPS13A, VPS26A, VPS33A, VPS35L, VPS37A, VPS41, VPS45, VPS50, VPS54, VPS8, VSIG2, VTI1A, WAC, WARS1, WASF2,
WASL, WDR11, WDR12, WDR33, WDR82, WIZ, WNT5A, WWC2, WWC3, XIAP, XPC, XPO4, XPO7, XPOT, XPR1, YAP1, YARS1, YIPF4, YME1L1, YTHDF2, YWHAB, YWHAG, ZBED11, ZBED8L, ZBTB11,
ZBTB21, ZBTB38, ZBTB39, ZBTB41, ZBTB48, ZC3H11A, ZC3H14, ZC3H15, ZC3H6, ZC3H7B, ZCCHC17, ZDHHC21, ZEB2, ZFAND3, ZFAND5, ZFP36L2, ZFP62, ZFP90, ZFP91, ZFR, ZFYVE16, ZFYVE9, ZHX2, ZKSCAN5, ZKSCAN8,
ZMAT2, ZMAT3, ZMYND11, ZNF146, ZNF148, ZNF174, ZNF181, ZNF205, ZNF213, ZNF22, ZNF23, ZNF24, ZNF248, ZNF25, ZNF260, ZNF268, ZNF275, ZNF28, ZNF281, ZNF319, ZNF320, ZNF322, ZNF331, ZNF333, ZNF33A,
ZNF362, ZNF367, ZNF37A, ZNF397, ZNF48, ZNF496, ZNF502, ZNF532, ZNF568, ZNF584, ZNF592, ZNF605, ZNF619, ZNF621, ZNF623, ZNF624, ZNF638, ZNF639, ZNF649, ZNF655, ZNF664, ZNF674, ZNF761, ZNF768, ZNF770,
ZNF773, ZNF804A, ZNF862, ZNF879, ZNG1A, ZNHIT6, ZPR1, ZRANB1, ZSCAN26, ZSCAN29, ZUP1, ZZZ3

Down-regulated or lower (1133):
AACS, ABCA2, ABCB8, ABCF1, ABHD12, ABLIM3, ABTB2, ACAA1, ACAD9, ACADVL, ACLY, ACOT7, ACP2, ACSF2, ACSL5, ACTG1, ACTG2, ACTR1A, ACVRL1, ADAM12, ADAM15, ADAM19, ADAM33, ADAMTS12, ADAMTS2,
ADAMTS6, ADAMTSL4, ADD3, ADGRB2, ADGRE5, ADM, ADPGK, AFMID, AGFG2, AGRN, AHDC1, AHSA1, AK4, AKAP12, ALDH18A1, ALG3, AMPD2, AMPD3, ANGPTL4, ANKRD36, ANKRD37, ANLN, ANO7, ANO8, ANPEP,
ANXA2, ANXA5, ANXA6, AOX1, AP1B1, AP1M1, APAF1, APBA2, APLN, APLP1, APOE, ARC, ARCN1, ARHGAP1, ARHGAP22, ARHGAP29, ARHGDIA, ARHGEF25, ARHGEF40, ARPC1B, ARPC2, ARRDC2, ARRDC4, ASIC1, ASL,
ASPH, ASXL1, ATAD3A, ATAD3B, ATG16L2, ATG2A, ATL1, ATP10A, ATP13A2, ATP1A4, ATP1B3, ATP5F1A, ATP6V0C, ATP8B3, AURKA, AURKB, B4GALNT1, B4GALNT2, B4GALNT4, B4GALT1, B4GALT5, B4GALT7, BACE2, BATF2, BCAM,
BCAR3, BCKDHA, BCKDK, BCL2L2-PABPN1, BCL3, BDKRB1, BDKRB2, BHLHE40, BID, BIRC5, BMP1, BMP2, BMPER, BNIP3, BORCS8, BRIP1, BSG, BST2, BTN2A2, BTN3A2, BUB1, BUB1B, BZW2, C14orf132, C1S,
C2CD2, C2orf92, CA12, CABIN1, CACHD1, CACNA1A, CACNB3, CALM3, CALR, CANT1, CAP1, CAPN1, CAPZB, CASP3, CAVIN1, CBLN3, CCBE1, CCDC3, CCDC50, CCDC86, CCDC9B, CCN2, CCN4, CCNB1, CCND1,
CCNF, CD151, CD248, CD274, CD276, CD4, CD59, CD63, CD68, CD81, CD82, CD9, CD99, CDA, CDC20, CDC37, CDC42EP2, CDCA2, CDCA8, CDCP1, CDIP1, CDIPT, CDK2, CELF2, CEMIP,
CENPO, CENPT, CERCAM, CES4A, CFB, CFLAR, CHD1L, CHN1, CHPF2, CHRNA1, CHST11, CHST2, CHTF18, CKAP2L, CKAP4, CLCA2, CLDN11, CLEC1B, CLIC1, CLIP3, CLMP, CLPTM1, CLSTN1, CLUH, CMPK2,
CNIH3, CNN1, CNPY4, CNTNAP1, COG1, COL3A1, COL4A1, COL5A1, COL5A3, COL8A1, COLEC12, COLGALT1, COPA, COPB2, COPG1, COPS6, CORO2B, CORO6, COXFA4L3, CPNE1, CPPED1, CRABP2, CRIP2, CRISPLD2, CSF1,
CSPG4, CSRNP1, CST4, CTSB, CTSS, CUL7, CXADR, CXCL10, CYB561, CYB5R1, CYBA, CYFIP1, CYGB, CYP2S1, DAD1, DAG1, DAGLB, DAXX, DBN1, DBNL, DCBLD1, DCBLD2, DCN, DDB1, DDX39A,
DDX41, DENND5A, DHCR24, DHCR7, DHDDS, DHFR, DHX58, DIAPH1, DLGAP5, DLL4, DNAJA1, DNAJC5, DNASE1L1, DNM2, DNMT1, DNPEP, DOCK10, DPF3, DPP4, DPYSL4, DRAM1, DRAP1, DSN1, DTX2, DTX4,
DUSP4, DUSP5, DUSP6, EBI3, ECE1, ECM1, ECT2, EDN1, EEF1A1, EEF2, EFEMP2, EFHD2, EFNB1, EGLN3, EGR1, EGR2, EHD1, EHD2, EHD4, EIF2AK3, EIF3B, ELAC2, ELL, EMILIN1, EMP1,
EMP2, EMP3, ENC1, ENG, ENO1, ENO2, ENPP1, ENTPD6, EPB41L3, EPHB2, EPSTI1, ERCC2, ERO1A, ERRFI1, ESM1, EVC, EVL, EXT2, EXTL3, F11R, F2R, F2RL1, F3, FAAP100, FADS2,
FAM13A, FAM171A2, FAM180A, FAM219A, FAM234A, FAM234B, FBLIM1, FBXL19, FBXL2, FCHSD1, FDPS, FGF1, FGF11, FGFR1, FGFR4, FIBCD1, FIBIN, FILIP1L, FKBP10, FKBP11, FKBP1A, FKRP, FLII, FLOT2, FMNL2,
FMNL3, FNDC3B, FOSL1, FOXL1, FRMD4A, FRMD6, FRMD8, FSCN1, FURIN, FUT8, FXYD5, FZD8, G6PC3, GABBR2, GABRA2, GALNT11, GALNT18, GALNT2, GALNT5, GALNT6, GAS6, GBA1, GBP2, GFUS, GGCX,
GINS4, GIPC1, GLB1L, GLIPR1, GLMP, GLYAT, GM2A, GMNN, GMPPA, GNAI2, GNL2, GNPDA1, GNPTAB, GPAT4, GPR176, GRAMD1B, GSN, GSPT1, GSTO1, GYS1, H2AJ, HAPLN3, HAS2, HBE1, HBEGF,
HELZ2, HERC4, HERC5, HERC6, HEXB, HGSNAT, HIC1, HIC2, HIF1A, HILPDA, HIVEP3, HJURP, HLA-E, HM13, HMGA1, HMGA2, HNRNPL, HOOK2, HOXB5, HRNR, HSD11B1, HSD17B2, HSD3B7, HSP90B1, HSPA1A,
HSPA2, HSPA8, HSPB1, HYAL2, HYI, ICAM1, IDH3G, IER2, IFI27, IFI30, IFI35, IFI44, IFI6, IFIH1, IFIT2, IFIT3, IFITM1, IFITM2, IFITM3, IFNGR2, IGFBP2, IGFBP3, IGFBP4, IKBKE, IL1R1,
IL24, IL32, IL33R, IL4I1, IL4R, IL7R, ILK, IMPA2, INCENP, INF2, INHBA, INHBB, INMT, INPP5D, IQGAP3, IRAK2, IRF7, IRF9, ISG15, ITGA3, ITGA5, ITGA6, ITGB5, ITGBL1, ITPR3,
IVNS1ABP, JMJD4, JPT2, JUN, JUP, KCNC3, KCNH8, KCNK6, KCTD11, KCTD17, KCTD4, KDELR1, KDELR2, KDELR3, KDM3A, KDM5B, KIAA0319L, KIAA1191, KIAA1755, KIAA2013, KIF18B, KIF20A, KIF22, KIF23, KIF3C,
KIF4A, KIF5A, KIFC1, KISS1, KLF10, KLF6, KPNA2, KRT19, KRTAP1-5, L1CAM, LAMA4, LAMA5, LAMC2, LAP3, LCE2C, LDHA, LDLR, LDOC1, LGALS1, LGALS3, LGALS3BP, LGALS9, LGR4, LIF, LIPG,
LLGL1, LMBR1, LMF2, LMOD1, LOC112694756, LOX, LOXL1, LOXL2, LOXL3, LOXL4, LPCAT1, LPIN3, LRIG1, LRP10, LRP5, LRRC15, LRRC17, LRRC32, LRRC59, LRRC8A, LTBR, LY6E, LYN, LYPLA1, LZTR1,
MAFF, MAFK, MAGED1, MAGED4, MAN2B1, MANF, MAP1S, MAP2K1, MAP2K3, MAP3K11, MAP3K7CL, MAPK3, MAPKBP1, MAPRE2, MBOAT7, MBTPS1, MCFD2, MCL1, MCM5, MCM7, MCOLN1, MDGA1, MEAK7, MED15, MED25,
MEGF6, MEOX1, MFSD12, MGAT5, MGLL, MICA, MICAL1, MICOS13, MKI67, MLEC, MLKL, MMP1, MMP12, MMP14, MMP24OS, MMS19, MNMIP1, MOGAT1, MOGS, MOV10, MPDU1, MPP2, MPP4, MPST, MRGPRF,
MRGPRX3, MSN, MT1E, MT1X, MT2A, MT3, MTCH1, MUC1, MVP, MXD4, MXRA5, MYADM, MYBBP1A, MYCBP2, MYL12A, MYL6, MYL9, MYO1B, MYO1E, MYO9B, MYOCD, MYPN, NAB1, NAGA, NAT8,
NAV1, NBPF15, NCAPG, NCEH1, NCF2, NCLN, NDC80, NDRG1, NDRG3, NDST1, NECTIN2, NEDD4L, NES, NFATC2IP, NFE2L3, NFKB1, NFKB2, NFKBIA, NFKBIZ, NIBAN2, NKX3-1, NLGN2, NLRC5, NME2, NNAT,
NOG, NOX4, NPC2, NPDC1, NPEPPS, NPTX1, NREP, NRP1, NT5E, NTAN1, NTNG2, NTSR1, NUAK2, NUCB1, NUMB, NYAP1, NYNRIN, OAF, OAS1, OAS3, OGDH, OGFOD3, OGFR, OPTN, ORAI1,
ORMDL2, ORMDL3, P3H1, P3H2, P3H3, P3H4, P4HA1, P4HA2, P4HB, PAG1, PANX1, PAPSS1, PARP1, PARP10, PARP12, PARP14, PARP4, PARP9, PAX8, PBXIP1, PCSK7, PDCD1LG2, PDE4B, PDGFRL, PDIA3,
PDIA4, PDIA5, PDIA6, PDLIM1, PDLIM4, PDLIM7, PDPK1, PEDS1, PFKFB3, PFKFB4, PFKL, PFKP, PFN1, PGAM4, PGK1, PGM1, PHETA2, PHF23, PHLDA2, PHLDB1, PIANP, PIAS3, PIEZO1, PIGO, PIK3IP1,
PINK1, PKM, PLA2G15, PLA2R1, PLAUR, PLBD2, PLCB3, PLCXD1, PLEKHG5, PLEKHN1, PLIN3, PLK1, PLOD1, PLOD2, PLP2, PLPPR2, PLSCR3, PLXNA3, PLXNB3, PMEL, PML, PMP22, PMPCA, PODXL, PODXL2,
POFUT1, POFUT2, POM121, POM121C, POMGNT1, POSTN, POTEF, POU2F2, PPFIA3, PPFIA4, PPIB, PPIC, PPIF, PPP1R13L, PPP1R3C, PPP2R5B, PPP3CA, PPP4C, PPY, PRC1, PRDX4, PRKCSH, PRKG2, PROC, PROCR,
PRPF38B, PRR11, PRR5L, PSD4, PSG2, PSG4, PSG5, PSG8, PSG9, PSMD13, PSMD2, PSMD3, PSME2, PTGES2, PTGIR, PTGS1, PTPRA, PTPRF, PTRHD1, PTTG1IP, PTX3, PVR, PXDN, PYCR3, PYGL,
QARS1, QPCT, QPRT, RAB13, RAB1B, RAB35, RAB6B, RABAC1, RABGGTA, RAC2, RACGAP1, RAI1, RAP1GAP2, RASSF1, RCN3, REC8, RECK, RECQL4, REEP2, RELB, RELT, RETSAT, RGCC, RGMB, RGS10,
RGS4, RGS5, RHBDF1, RHBDF2, RHBDL2, RHOA, RHOC, RHOJ, RIGI, RIN1, RNASEH2A, RNF31, ROBO4, RORA, RPL22L1, RPL27, RPN1, RPS15A, RRAD, RRAGA, RRAS, RRBP1, RSAD2, RTL10, RTL8C,
RTN2, S100A10, S100A4, S100A6, S100A9, SAA2, SACK1D, SAMD9, SAMHD1, SARAF, SBNO2, SCAP, SCARA3, SCARB1, SCD, SCD5, SCG2, SCGB1D1, SCN4B, SCO2, SCUBE3, SCYL1, SDC4, SDF2L1, SEC14L2,
SEC24A, SEC24C, SEC61A1, SELENBP1, SELENOM, SELENOW, SEMA3A, SEMA3C, SEMA3F, SEMA4B, SEMA6D, SEMA7A, SEPTIN9, SERINC2, SERPINB2, SERPINB4, SERPINE1, SERPINF1, SERPING1, SFRP1, SFXN3, SGSH, SH3BGRL3, SH3RF2, SHANK1,
SHFL, SHISA5, SIDT2, SIL1, SIPA1, SIPA1L3, SLC11A2, SLC12A4, SLC15A3, SLC15A4, SLC16A2, SLC16A3, SLC17A5, SLC17A9, SLC1A1, SLC20A1, SLC22A17, SLC22A23, SLC22A4, SLC29A1, SLC2A1, SLC2A3, SLC2A6, SLC35A2, SLC35B2,
SLC35C1, SLC35E3, SLC35E4, SLC35F3, SLC35H1, SLC37A2, SLC37A3, SLC38A5, SLC39A13, SLC39A14, SLC39A7, SLC39A8, SLC43A3, SLC52A2, SLC5A3, SLC6A15, SLC6A6, SLC9A7, SMAD3, SMAGP, SMARCA1, SMIM3, SMTN, SMURF2, SNCAIP,
SNCG, SNX8, SOCS1, SOX9, SP100, SPAG5, SPARC, SPATA13, SPG7, SPOCD1, SPON2, SPRY4, SPTLC2, SQLE, SQOR, SREBF2, SRPK1, SRPX, SRPX2, SSC5D, SSR2, SSR3, ST3GAL2, ST6GALNAC4, STAG3,
STARD3, STAT1, STAT6, STBD1, STEAP3, STING1, STIP1, STK10, STK25, STMN1, STRIP2, STX1A, STX1B, SUFU, SURF4, SUSD6, SYNGR2, SYNPO2, SYTL2, TAC3, TAC4, TAGLN, TAGLN2, TAGLN3, TAPBP,
TBC1D22A, TBC1D25, TBC1D9B, TBL2, TBXA2R, TCAF2, TCIM, TCIRG1, TELO2, TFPI2, TGFB1, TGFB1I1, TGFBR2, TGFBR3, TGM2, TGOLN2, THY1, TIAM1, TIMP2, TIMP3, TJP2, TK1, TMBIM1, TMED1, TMED3,
TMED4, TMED9, TMEM120A, TMEM131L, TMEM158, TMEM165, TMEM171, TMEM184B, TMEM200A, TMEM214, TMEM255B, TMEM44, TMEM51, TMEM63A, TMEM63B, TMEM94, TMSB10, TMX1, TNFAIP2, TNFAIP3, TNFAIP6, TNFRSF10A, TNFRSF1B, TNFRSF21, TNFSF15,
TNIP1, TNNC1, TNS1, TOP2A, TOP6BL, TOR1B, TP53I11, TP53I3, TPI1, TPM2, TPM3, TPST2, TPX2, TRIB1, TRIM14, TRIM21, TRIM55, TRIOBP, TRIP13, TROAP, TRPC4AP, TRPM4, TRPV2, TSLIG3A, TSPAN13,
TSPAN14, TSPAN31, TSPAN9, TSR1, TTYH3, TUBA1A, TUBA1B, TUBB3, TUBB4B, TUBB6, TXNDC11, TXNDC15, TXNDC5, TXNIP, UACA, UBA1, UBE2C, UNC93B1, UNG, USP18, USP53, UXS1, VASP, VAT1L, VCP,
VDAC1, VEGFC, VEPH1, VEZT, VGF, VIM, VKORC1, VPS72, WDR54, WEE1, WFDC1, WIPI2, WLS, WNK4, WNT16, WNT5B, WSB1, WWC1, XAF1, XPNPEP1, XYLT2, YIF1B, YIPF2, YIPF3, YPEL3,
ZC3H12A, ZDHHC18, ZDHHC8, ZDHHC9, ZMIZ2, ZMYND8, ZNF395, ZSWIM4
